Palmatine (chloride)_LoVo
Homo sapiens, Harmonizome dataset Tahoe Therapeutics Tahoe 100M Perturbation Atlas

Palmatine (chloride) perturbation in LoVo cell line (Tahoe Therapeutics)

Set type: drug perturbation
Association: gene-drug perturbation associations by differential expression of gene following drug perturbation
Measurement: gene expression by RNA-seq

Increased expression (100):
GAPDH, FAT1, RPS2, ITGA2, AREG, MT2A, SLC12A2, LOC105378220, PDE4D, MYO1E, PPP3CA, CLDN4, RIMKLB, PTPRG, MUC13, ITGA6, HNRNPA2B1, RPS29, RPS12, AKAP13, ANXA2, MX1, RPS3, ABHD17C, KCNK1,
RPL36, RNF145, IFI6, TXNRD1, WARS1, WWOX, SERINC5, PPFIBP1, EMP1, TC2N, PCBP2, SQSTM1, S100P, ENO1, IMMP2L, RPL9, RPL7, FOXO1, RPL13A, ELF3, B2M, EREG, PARD3B, MBNL1, ITPR2,
NAMPT, MED13L, ARHGAP26, RPS13, SPTBN1, MICAL2, SLTM, ARL15, RACK1, EIF2AK2, ATP2B1, AUTS2, OXSR1, PKP2, LGR4, AHCYL2, SIPA1L1, FOXP1, KLF3, DNAJC5, DOCK5, CEMIP, PKM, CDC42BPA, HNRNPA1,
EXOC6B, TCF7L2, LGALS12, WAC, TNFRSF21, MLLT3, EIF4G3, RPS23, MT1E, LRBA, B4GALT1, PTK2, EFNB2, DYNC1H1, PPARG, TPI1, RAD51B, GFPT1, KTN1, CSNK1A1, PELI1, PDZD8, RPS27, ATXN1, NEBL

Decreased expression (100):
- TPT1 (tumor protein, translationally-controlled 1)
- RPS6 (ribosomal protein S6)
- TMSB10 (thymosin beta 10)
- RPL35A (ribosomal protein L35a)
- RPL34 (ribosomal protein L34)
- CD55 (CD55 molecule (Cromer blood group))
- RPS19 (ribosomal protein S19)
- GMDS (GDP-mannose 4,6-dehydratase)
- FLNB (filamin B)
- RPS24 (ribosomal protein S24)
- LMO7 (LIM domain 7)
- THSD4 (thrombospondin type 1 domain containing 4)
- PTMA (prothymosin alpha)
- RPL4 (ribosomal protein L4)
- KRT8 (keratin 8)
- IL1RAPL1 (interleukin 1 receptor accessory protein like 1)
- GOLGA4 (golgin A4)
- RPS21 (ribosomal protein S21)
- PDIA3 (protein disulfide isomerase family A member 3)
- MON2 (MON2 regulator of endosome-to-Golgi trafficking)
- HSPA5 (heat shock protein family A (Hsp70) member 5)
- DSPP (dentin sialophosphoprotein)
- GCNT3 (glucosaminyl (N-acetyl) transferase 3, mucin type)
- ARIH1 (ariadne RBR E3 ubiquitin protein ligase 1)
- S100A6 (S100 calcium binding protein A6)
- DSG2 (desmoglein 2)
- RRBP1 (ribosome binding protein 1)
- CEACAM6 (CEA cell adhesion molecule 6)
- TSPAN8 (tetraspanin 8)
- EEF1A1 (eukaryotic translation elongation factor 1 alpha 1)
- MDM2 (MDM2 proto-oncogene)
- NPSR1 (neuropeptide S receptor 1)
- RPL31 (ribosomal protein L31)
- SLCO1B3-SLCO1B7 (SLCO1B3-SLCO1B7 readthrough)
- TTC3 (tetratricopeptide repeat domain 3)
- ZSWIM6 (zinc finger SWIM-type containing 6)
- RBM25 (RNA binding motif protein 25)
- HSP90B1 (heat shock protein 90 beta family member 1)
- HSP90AA1 (heat shock protein 90 alpha family class A member 1)
- SEC31A (SEC31 homolog A, COPII component)
- RPL14 (ribosomal protein L14)
- IQGAP1 (IQ motif containing GTPase activating protein 1)
- MCU (mitochondrial calcium uniporter)
- GOLGB1 (golgin B1)
- ZCCHC7 (zinc finger CCHC-type containing 7)
- EZR (ezrin)
- RPS14 (ribosomal protein S14)
- MUC2 (mucin 2, oligomeric mucus/gel-forming)
- CALU (calumenin)
- RPS6KA5 (ribosomal protein S6 kinase A5)
- NDEL1 (nudE neurodevelopment protein 1 like 1)
- RSL1D1 (ribosomal L1 domain containing 1)
- RPL11 (ribosomal protein L11)
- AHNAK (AHNAK nucleoprotein)
- PERP (p53 apoptosis effector related to PMP22)
- AGR2 (anterior gradient 2, protein disulphide isomerase family member)
- OSBPL8 (oxysterol binding protein like 8)
- PDXDC1 (pyridoxal dependent decarboxylase domain containing 1)
- INHBA (inhibin subunit beta A)
- COL17A1 (collagen type XVII alpha 1 chain)
- HDLBP (high density lipoprotein binding protein)
- PTPRR (protein tyrosine phosphatase receptor type R)
- AP3B1 (adaptor related protein complex 3 subunit beta 1)
- P3H2 (prolyl 3-hydroxylase 2)
- ACTN4 (actinin alpha 4)
- RABGEF1 (RAB guanine nucleotide exchange factor 1)
- COG5 (component of oligomeric golgi complex 5)
- TMF1 (TATA element modulatory factor 1)
- F3 (coagulation factor III, tissue factor)
- PIK3AP1 (phosphoinositide-3-kinase adaptor protein 1)
- MYO6 (myosin VI)
- RAB1A (RAB1A, member RAS oncogene family)
- TMED3 (transmembrane p24 trafficking protein 3)
- LAMB3 (laminin subunit beta 3)
- CDK12 (cyclin dependent kinase 12)
- GNAS (GNAS complex locus)
- PMEPA1 (prostate transmembrane protein, androgen induced 1)
- NPR2 (natriuretic peptide receptor 2)
- SCFD1 (sec1 family domain containing 1)
- SRRM2 (serine/arginine repetitive matrix 2)
- FAM114A1 (family with sequence similarity 114 member A1)
- RPL23 (ribosomal protein L23)
- ANKRD17 (ankyrin repeat domain 17)
- HNRNPD (heterogeneous nuclear ribonucleoprotein D)
- LARP1B (La ribonucleoprotein 1B)
- OSBPL3 (oxysterol binding protein like 3)
- GNB1 (G protein subunit beta 1)
- HMGA1 (high mobility group AT-hook 1)
- ACTG1 (actin gamma 1)
- SEC24D (SEC24 homolog D, COPII component)
- RPL3 (ribosomal protein L3)
- FNIP1 (folliculin interacting protein 1)
- TMEM165 (transmembrane protein 165)
- PTGES3 (prostaglandin E synthase 3)
- RHOA (ras homolog family member A)
- CLINT1 (clathrin interactor 1)
- COPB2 (coat protein complex I subunit beta 2)
- TMEM263 (transmembrane protein 263)
- AKAP9 (A-kinase anchoring protein 9)
- RPL36A (ribosomal protein L36a)
